Organism: Homo sapiens
Source: Harmonizome dataset CMAP Signatures of Differentially Expressed Genes for Small Molecules
Set type: small molecule perturbation
Association: gene-small molecule associations by differential expression of gene following small molecule perturbation
Measurement: gene expression by microarray

Increased expression (96):
- ACTG2 (actin gamma 2, smooth muscle)
- ACTN2 (actinin alpha 2)
- ALDH3B2 (aldehyde dehydrogenase 3 family member B2)
- ALDOB (aldolase, fructose-bisphosphate B)
- ALOXE3 (arachidonate epidermal lipoxygenase 3)
- APOE (apolipoprotein E)
- ASTN2 (astrotactin 2)
- ATP1A2 (ATPase Na+/K+ transporting subunit alpha 2)
- ATP8A2 (ATPase phospholipid transporting 8A2)
- ATXN3L (ataxin 3 like)
- ATXN7L1 (ataxin 7 like 1)
- B9D1 (B9 domain containing 1)
- BCL2 (BCL2 apoptosis regulator)
- BORCS6 (BLOC-1 related complex subunit 6)
- CCDC134 (coiled-coil domain containing 134)
- CHRNA2 (cholinergic receptor nicotinic alpha 2 subunit)
- CLIC5 (CLIC family member 5)
- CNTNAP2 (contactin associated protein 2)
- CORO1B (coronin 1B)
- CTIF (cap binding complex dependent translation initiation factor)
- DPF3 (double PHD fingers 3)
- DRD2 (dopamine receptor D2)
- DSG3 (desmoglein 3)
- DTX2P1-UPK3BP1-PMS2P11 (DTX2P1-UPK3BP1-PMS2P11 readthrough, transcribed pseudogene)
- EDNRA (endothelin receptor type A)
- ELOVL5 (ELOVL fatty acid elongase 5)
- EXOG (exo/endonuclease G)
- FAS (Fas cell surface death receptor)
- FMO3 (flavin containing dimethylaniline monoxygenase 3)
- GAS7 (growth arrest specific 7)
- GATM (glycine amidinotransferase)
- GIMAP6 (GTPase, IMAP family member 6)
- GNRH1 (gonadotropin releasing hormone 1)
- GRIA3 (glutamate ionotropic receptor AMPA type subunit 3)
- GRIK5 (glutamate ionotropic receptor kainate type subunit 5)
- GRIN1 (glutamate ionotropic receptor NMDA type subunit 1)
- GZMK (granzyme K)
- HFE (homeostatic iron regulator)
- IDS (iduronate 2-sulfatase)
- IGHM (immunoglobulin heavy constant mu)
- IGSF6 (immunoglobulin superfamily member 6)
- INO80D (INO80 complex subunit D)
- IRAK4 (interleukin 1 receptor associated kinase 4)
- ITIH2 (inter-alpha-trypsin inhibitor heavy chain 2)
- KCTD13 (potassium channel tetramerization domain containing 13)
- KDM5B (lysine demethylase 5B)
- KDR (kinase insert domain receptor)
- LAG3 (lymphocyte activating 3)
- LINC02249 (long independently transcribed non-coding RNA 2249)
- MAN2A2 (mannosidase alpha class 2A member 2)
- MIER2 (MIER family member 2)
- MMP3 (matrix metallopeptidase 3)
- MST1 (macrophage stimulating 1)
- MYH14 (myosin heavy chain 14)
- NME5 (NME/NM23 family member 5)
- NPY6RP (neuropeptide Y receptor Y6, pseudogene)
- NRTN (neurturin)
- ORC5 (origin recognition complex subunit 5)
- OSBPL7 (oxysterol binding protein like 7)
- PAPOLG (poly(A) polymerase gamma)
- PAPPA2 (pappalysin 2)
- PAX5 (paired box 5)
- PCDH11Y (protocadherin 11 Y-linked)
- PDCD6 (programmed cell death 6)
- PHLPP2 (PH domain and leucine rich repeat protein phosphatase 2)
- PLA2G7 (phospholipase A2 group VII)
- PML (PML nuclear body scaffold)
- PPP4R4 (protein phosphatase 4 regulatory subunit 4)
- PRDM14 (PR/SET domain 14)
- PTPN11 (protein tyrosine phosphatase non-receptor type 11)
- RBFA (ribosome binding factor A)
- RBFOX1 (RNA binding fox-1 homolog 1)
- RET (ret proto-oncogene)
- RGS5 (regulator of G protein signaling 5)
- RHEB (Ras homolog, mTORC1 binding)
- RNASE2 (ribonuclease A family member 2)
- RUNX1 (RUNX family transcription factor 1)
- SLCO5A1 (solute carrier organic anion transporter family member 5A1)
- SMG6 (SMG6 nonsense mediated mRNA decay factor)
- SNAPC5 (small nuclear RNA activating complex polypeptide 5)
- SPRYD7 (SPRY domain containing 7)
- SRPK3 (SRSF protein kinase 3)
- SUGP1 (SURP and G-patch domain containing 1)
- SULT2A1 (sulfotransferase family 2A member 1)
- TBXA2R (thromboxane A2 receptor)
- TDRKH (tudor and KH domain containing)
- TEX13A (testis expressed 13A)
- TRAF3IP3 (TRAF3 interacting protein 3)
- TUBA3C (tubulin alpha 3c)
- UTP14A (UTP14A small subunit processome component)
- YIPF4 (Yip1 domain family member 4)
- ZFAND5 (zinc finger AN1-type containing 5)
- ZNF155 (zinc finger protein 155)
- ZNF219 (zinc finger protein 219)
- ZNF391 (zinc finger protein 391)
- ZNF75D (zinc finger protein 75D)

Decreased expression (99):
KCNS3 ANGPT4 SSBP3 CNGB3 WNT1 EGLN3 SULT1B1 GRM4 STEAP4 PLAC8 GNG3 MBTPS2 TESPA1 CNN1 CCT6B NDP LIME1 RTL10 TCP11 PTPRCAP PLBD1 MAK ERO1B SCUBE3 PALM
CXCR2 NFKBIL1 MGP PMP2 FCER1G PPFIA4 SERGEF H2BC17 CES3 SOX21 CAMKMT LENEP ITPKA MYOZ3 OR12D3 EYA3 CA9 ARHGAP24 PRSS53 OPRPN FRS3 IL17RB PRKG2 PPL KLF1
GREB1L PRB3 POU6F2 FA2H RNF2 LMO2 COMP IGKV3-20 DBF4B TLR4 OLFML2B PRSS50 CELP ZNF76 PARP6 HPR HAL MUC3A H4C5 RNF122 FARP2 LOC257152 FURIN LPAR4 CCDC186
ARPIN ASPHD1 PCDH12 CCNO CDH10 FBXO40 MRPL41 KIF13A SCD5 ZNF510 EGOT ADAMTS5 KCNN1 LOC729164 PRM2 RNF126P1 PGM5 CRLF1 CLEC10A MTSS2 PARP11 ERCC4 FAM13C CABP2

Gene set: tocainide-4256
